# Npc1 KD mouse GSE39621 sample 2465

Organism: Mus musculus
Source: Enrichr library Gene Perturbations from GEO
Set type: genes differentially expressed after knockdown, knockout, mutation or overexpression of the named gene
Resource: http://www.ncbi.nlm.nih.gov/geo/

Up-regulated or higher (328):
Dusp26, Pacsin1, Atxn7l3, Rps2, Slc24a3, Aplp1, Tmem151a, Tmem178b, Slc22a17, Camk2n1, Flot2, 2900054C01Rik, Saraf, Nefm, Dnajc7, Pebp1, Ttc9b, Hs3st2, Cep170b, Actr3b, Nudc, Syn1, Sdhb, Resp18, Bbln,
Rab6b, Stmn3, Pea15a, Smyd2, Tspan13, Lmo4, Snca, Apba2, Kifc2, Tmem130, Mt3, Stmn4, Gm10923, Ccdc136, Rap1gap2, Rnf145, Lingo1, Igfbp6, Prkar1b, Cyp46a1, Erdr1x, Kcnmb4, Acsl5, Malat1, Neurod6,
Rtn3, Clstn3, Tceal3, Aldoa, Efhd2, Plekhb1, Fam124a, Smim13, Nuak1, Nme1, Chd5, Phactr1, Drap1, Mmd, Ndrg2, Arpp19, Ak5, Anxa11, Clstn1, Nrsn1, Vti1b, Gstm5, Cbln2, Camk2n2, Vip,
Ccn3, Akr1a1, Shc3, Ptprn, Dnm1, Egr3, Vsnl1, Ppp3r1, Rpl10, Tuba4a, Pld3, Olig1, Ppm1e, Ildr2, A830039N20Rik, Khdrbs3, Hpca, Mag, Tubb3, Swi5, Vxn, AI593442, Cck, Gm5526, Lamp5,
Gm8225, Avp, Atp1a1, Rprm, Sncb, Ndufa8, Mobp, Kif3c, Sqstm1, Crip2, Daam1, Arhgdig, Chst1, Rpl41, Myrip, Slc17a7, Sytl2, Thy1, Olfm1, Slc12a5, Stum, Adcy2, Shisa4, Erh, Cst3,
Prickle2, Sirt2, Hk1, Basp1, Tmsb10, Pgbd5, Cyb561, Egr1, Kcnc2, Rpl4, Bex3, Nell2, Cckbr, Fbxl16, Map1b, Syt11, Rps14, Olfm2, Rpl38, Camk2g, Ncald, Apbb1, Dync1h1, Epn1, Fkbp1b,
Zdhhc22, Tkt, Camk2a, Npy, Homer1, LOC630855, Ino80, Cit, Rtl8a, Fgf13, Rasl11b, Sst, Sult4a1, Gda, Nrgn, Fscn1, Cmip, Ywhab, Rps18-ps6, Nsmf, Mmp17, Eid2, Cnih3, Dynll1, C1ql3,
Fbxw7, Ncdn, Cnp, Septin5, Tmem14a, Git1, Hectd4, Tiam1, Osbpl1a, Cacnb3, Tppp, Kctd16, Ntm, Rpl13, Rplp1, Scamp5, Eno1b, Dkk3, Eno2, R3hdm1, Chga, Nedd8, Nudt3, Cldn11, Syt13,
Rpl19, Ubl3, Pantr1, Cdk5r2, Ppp2r1a, Ube2ql1, Ppme1, Pam, Mtfp1, Enc1, Bmerb1, Ensa, Sh3bgrl3, Ppia, Strn4, Map1lc3a, Cspg5, Gabrb1, Pdxp, Jpt1, Gm6788, Atp6v0e2, Arpc3, Jdp2, Rps27rt,
Gabarapl1, Wdr7, Cadm4, Arc, Pgp, Tac2, Gnb2, Pmch, Rims1, Ldha, Gnaz, Pgm2l1, Ube2v1, Sgtb, Scg5, Kif5a, Ttr, Tubb2a, Ubc, Rimbp2, Brsk1, Atp5mk, Dusp14, Atp2b1, Syt1,
Itpka, Nr2f1, Miat, Dctn2, Mal, Arnt2, Ddn, Hpcal4, Gm16374, Acot7, Nptxr, Ctxn1, Pak1, Tubb4a, Uqcc2, Stmn1, Pnma8a, Shisa5, Vgf, Trim32, Ubb-ps, Sstr2, R3hdm2, Psd, Slc6a7,
Crlf2, Rph3a, Mlip, Rpl28, Chgb, Lynx1, Fxyd7, Uchl1, Rpl32, Syp, Mast3, Slitrk1, Shisal1, Ptprn2, Selenow, Mef2c, Flot1, B830032F12, Snap47, Lhx2, Dctn3, Fth1, Nckap1, Atp6v0b, Rgs4,
Stx1a, Gm14290, Mlf2, Pin1, Atp6ap1, Cd200, Mapk10, Tuba1b, Prkcb, Sv2b, Ly6h, Uba52, Slc30a3, Clu, Myl6, Rps23, Gsta4, Zfp365, Gng3, Gsk3a, Mal2, Fkbp2, Nrn1, Mpped1, Tbr1,
Ngef, Rpl13a, Tubb5

Down-regulated or lower (272):
Kctd12, Gm13648, Mt2, Ywhaz, Cpe, Scd2, Inpp5a, Hnrnph1, Gm12191, Ddx17, Tac1, Klhl13, Ghitm, Abhd3, Map2k1, Clk1, Calm1, Chchd2, Morf4l1-ps1, Ca8, Cadps2, Foxg1, Eif4g2, Psip1, Ftx,
Drd1, Exph5, Cpne5, Eef1a1, Gja1, Arrdc3, A430108E01RIK, Adgrb3, Psg28, Mtm1, Rarb, Tspan7, Cox6c, Rbm7, GM3601, Taf9-ps, Crym, H3f3a, Fabp7, Ppp1r2, Hbb-b1, Scp2, Itm2b, Crtam, Pcp2,
Ccnl1, Ptgds, Btbd3, Srsf1, Fat2, Gnal, ADSS, Glrb, GM19831, Pptc7, Atp5pb, Cbln1, Nnat, Spp1, Cbln3, Tmem181b-ps, Atp5f1b, Fat1, Atp1b3, Bhlhb9, Gm4076, Dennd5a, Nptn, Laptm4a, Gdf10,
Ddx3x, H3f3b, Ndufa1, Itpr1, Ndrg4, Chchd10, Atp5mc3, Rap1gap, Cnr1, Sbk1, Tceal8, Inpp5f, Ogt, Mup7, Caln1, Ckb, Hnrnpa2b1, Cpeb4, Cnpy1, Wfs1, Scoc, Ackr1, Grm4, Selenom, Capza2,
Strip2, Arxes1, Gm4354, Fkbp1a, Btg1, Pcp4l1, BC094435, Unc13c, Gucy1b1, Actb, S100b, Stx16, Gng7, Glud1, Srsf2, Ero1a, Itgb8, Map2, Serinc1, Isl1, Vbp1, Vim, Eif4a2, Dclk3, Mrfap1,
Ppp1r1b, Cartpt, Pla2g7, Sphkap, Arl2bp, Slc25a5, Csde1, Pkia, Tspan3, Meis2, Chn2, Morf4l1, Kcnab1, Scn4b, Cox5a, Aqp4, Hmgn2-ps1, Ptma, Ddx5, Pcp4, Xist, Dbi, Gm10221, Uqcrc2, Ywhaq,
Rpl23a, Hopx, Ddit4, Matr3, Ptprz1, Itm2a, Mbnl1, GM20253, Hnrnpa0, Arglu1, Cited2, Mdh1, Ap1s2, Prkar2b, Aldh1a1, Pbx3, Camk4, Skp1, Ubr5, Eeig2, Xkr6, Paip2, Alcam, Nrep, H3f5,
Hnrnpk, Mpc1, Pcmtd2, Npc1, Srsf6, Gad1, Rsrp1, Vdac3, Calm2, Arxes2, Cacnb4, Zic1, Gm14419, Synpr, Slc4a10, Macroh2a1, Hmgb1, Chd7, Zbtb18, Unc80, Ptn, Grm1, Rgs8, Kcnd2, Gpm6b,
Wscd2, Eif1, Icmt, Ptprr, Coxfa4, Appl2, GM19420, Sparcl1, Lgalsl, Oaz1, Morf4l2, Hba-a2, En2, Gm8203, Igip, Dhx15, Plpp3, Abat, Penk, Rpl14-ps1, Tspan9, Rab2a, Elmod1, 3000002C10Rik, Gm20081,
Ivns1abp, Calb1, Atp5pf, Dner, Trank1, Rgs9, Isca1, Hsd11b1, Lrrc58, Pvalb, Actr3, Nap1l5, Snrk, Ankrd63, Nfyc, Gabra6, Cacna2d3, Tob1, Id4, Hmgn1, Gad2, Hpcal1, Ppp3ca, Nae1, Rps27a,
Ppp1cc, Slc1a3, Selenop, Nrxn3, Mir124a-1hg, 9630041G16Rik, Zranb2, Gria2, Pde1b, Kif5b, Hnrnph2, LOC100503721, Zfp503, Neurod1, Pde10a, Apoe, Rps28, Sgk1, Mat2a, Dusp1, Trpc3, Ppp1r17

Study: GSE39621
